Gene list: CPC020 PC3 6H-cladribine-10.0
Species: Homo sapiens
Database: Enrichr library LINCS L1000 Chem Pert
Set type: genes differentially expressed after treatment with a drug or compound
Resource: https://clue.io/

Up-regulated or higher (28):
- ACAA2 (acetyl-CoA acyltransferase 2)
- ADH5 (alcohol dehydrogenase 5 (class III), chi polypeptide)
- ANO10 (anoctamin 10)
- ATP2C1 (ATPase secretory pathway Ca2+ transporting 1)
- ATXN7L1 (ataxin 7 like 1)
- AURKA (aurora kinase A)
- CALY (calcyon neuron specific vesicular protein)
- CNOT4 (CCR4-NOT transcription complex subunit 4)
- DDX28 (DEAD-box helicase 28)
- DMWD (DM1 locus, WD repeat containing)
- EED (embryonic ectoderm development)
- EHD1 (EH domain containing 1)
- EMC7 (ER membrane protein complex subunit 7)
- FOLH1 (folate hydrolase 1)
- GALNT10 (polypeptide N-acetylgalactosaminyltransferase 10)
- GNAS (GNAS complex locus)
- H4C4 (H4 clustered histone 4)
- IER3IP1 (immediate early response 3 interacting protein 1)
- IL17RC (interleukin 17 receptor C)
- JPT2 (Jupiter microtubule associated homolog 2)
- NOS3 (nitric oxide synthase 3)
- NQO2 (N-ribosyldihydronicotinamide:quinone dehydrogenase 2)
- PHKB (phosphorylase kinase regulatory subunit beta)
- RFC5 (replication factor C subunit 5)
- UBE2C (ubiquitin conjugating enzyme E2 C)
- UBQLN2 (ubiquilin 2)
- ZNF83 (zinc finger protein 83)
- ZWINT (ZW10 interacting kinetochore protein)

Down-regulated or lower (28):
- ARHGAP25 (Rho GTPase activating protein 25)
- ARHGEF40 (Rho guanine nucleotide exchange factor 40)
- ASB1 (ankyrin repeat and SOCS box containing 1)
- ATP5MJ (ATP synthase membrane subunit j)
- BTN3A1 (butyrophilin subfamily 3 member A1)
- CD47 (CD47 molecule)
- CD84 (CD84 molecule)
- CDKL5 (cyclin dependent kinase like 5)
- CEBPB (CCAAT enhancer binding protein beta)
- CRYGB (crystallin gamma B)
- CYP2D6 (cytochrome P450 family 2 subfamily D member 6 (gene/pseudogene))
- DAXX (death domain associated protein)
- EGFR (epidermal growth factor receptor)
- EIF4G1 (eukaryotic translation initiation factor 4 gamma 1)
- GPATCH3 (G-patch domain containing 3)
- GRK3 (G protein-coupled receptor kinase 3)
- HGF (hepatocyte growth factor)
- HROB (homologous recombination factor with OB-fold)
- ITGB5 (integrin subunit beta 5)
- ITPK1 (inositol-tetrakisphosphate 1-kinase)
- LAMB4 (laminin subunit beta 4)
- MTERF3 (mitochondrial transcription termination factor 3)
- MYL9 (myosin light chain 9)
- OXCT1 (3-oxoacid CoA-transferase 1)
- PLEKHH3 (pleckstrin homology, MyTH4 and FERM domain containing H3)
- RPN1 (ribophorin I)
- TFDP1 (transcription factor Dp-1)
- TMT1A (thiol methyltransferase 1A)
